Organism: Rattus norvegicus
Source: Enrichr library DrugMatrix
Set type: genes differentially expressed in rat or human cells and tissues after a compound
Resource: https://ntp.niehs.nih.gov/drugmatrix/

Up-regulated or higher (305):
Abcb10, Abcb6, Abhd14b, Acsl4, Acta2, Adora1, Adra1b, Adra2b, Alad, Alox5ap, Alpk3, Amfr, Amy2-ps2, Apoa1, Aqp7, ARD1, Arf5, Arhgap8, Arid2, Asic3, Asns, Atp1a3, Atp2b1, Atp5f1a, Atp5f1c,
Atp5pb, Atp5po, Baat, Bach1, Bcas2, Bnip3l, Brd2, Btf3, C1qa, C1qb, C1qc, Ca2, Canx, Capg, Capn15, Capn7, Capn9, Carhsp1, Ccl6, Ccng1, Ccni, Ccr5, Cdh1, Cdk1, Cdkn3,
Cdr2, Cela1, Cenpt, Cfap298, Chst10, Ciao2a, Clec4a3, Clps, Clta, Cndp1, Cnn2, Cotl1, Coxfa4l3, Cpa1, Cpb1, Creg1, Ctla2a, Ctrl, Ctss, Cyb5a, Cyp1a1, Cyp1b1, Dapk1, Ddx1, Ddx27,
Deaf1, Dhrs1, Dhrs11, Dnajc8, Dnajc9, Dusp14, Dusp2, Dut, Eef1b2, Eef1g, Eif3g, Eif3h, Eif4e2, ELA2, Emb, Emc3, Emc6, Esd, Ewsr1, Exosc7, Fam117a, Fam89b, Farsb, Fbl, Fcna,
Fn3k, Foxa3, Fzd5, Gadd45a, Galnt2, Gata1, Gatad2b, Gda, Gemin6, Ggh, Gldc, Glp2r, Gp2, Gpnmb, Gpsm2, Grn, Gss, Guk1, Gypc, H2az2, Hacd2, Hal, Hbs1l, Hdgfl2, Hebp1,
Hemgn, Hmbs, Hmga2, Hmox1, Hopx, Hp, Hprt1, Hspa5, Ibsp, Ikzf5, Inpp5f, Isca1, Isca2, Isyna1, Itm2c, Khk, Pnp, Kmt2b, Kmt5a, Lage3, Lamp1, Laptm5, Lcp1, Lgals3, Lgals3bp,
LOC100912041, LOC120101643, LOC120102456, Lrba, Lsm3, Lsm5, Luc7l2, Lyl1, Lyz2, Lzts2, Mag, Manf, Map2k5, Mcpt1, Mdc1, Memo1, Mgat3, Mier1, Minpp1, Mob2, Morc3, Mrps35, Mrps5, Mtch2, Mybl2,
Nap1l4, Naxe, Net1, Nlgn2, Nme1, Nmnat3, Nptxr, Nrbp1, Nsun2, Oas1k, Odc1, Orm1, P2rx2, P2rx7, Papss1, Pcmtd2, Pcna, Pcsk7, Pecr, Per1, Pfkl, Pip4k2a, Pip5k1c, Pkd2, Pklr,
Pla2g1b, Polr2c, Polr2i, Popdc2, Ppm1a, Ppm1f, Prdx1, Prdx2, Prdx4, Prf1, Prim1, Prpsap2, Psma6, Psmb4, Psmc1, Psmg1, Ptgds, Ptpa, Pts, Pycard, Qki, Racgap1, Rai14, Ran, Rapsn,
Rbm3, RGD1563521, Rgr, Rhoc, Rnf10, Rnf130, Rnf187, Rpl10a, Rpl29, Rpl32, Rpl35a, Rpl39, Rpl6, Rps17, Rps20, Rps3a, Rps5, Rps6, Rps8, Rrm1, RT1-Da, RT1-DMb, S100a9, Samm50, Sap18,
Sdf4, Selenbp1, Serpini2, Sert1, Sertad2, Setd1a, Slc14a1, Slc25a21, Slc40a1, Slc48a1, Slc66a2, Slc6a18, Slc7a7, Slc7a9, Slk, Slpi, Smad5, Smco4, Sms, Snw1, Sqor, Srsf3, Ssb, St3gal5, Stmp1,
Stx1b, Sycn, Tacc3, Tacr1, Taldo1, Tap1, Tceal8, Tcf19, Tfdp1, Tgfbr1, Thpol1, Tmem14c, Tmem86a, Tnf, Tnfsf12, Tpsb2, Tpt1, Trappc1, Tsc22d1, Ube2f, Uqcrc2, Uqcrh, Urah, Usp2, Vcam1,
Vom2r40, Ybx1, Ybx3, Ywhag, Zg16

Down-regulated or lower (295):
Ptp4a3, Srsf5, Xpo7, Ppp1cb, Rps10, Zfand6, Snx3, Tubb5, Trim5, Gpsm3, Pdlim1, Fhl1, Rnpep, Vim, Hrg, Plcg2, Tpm4, Nedd8, Prg2, Pik3cd, Plxnd1, Ankrd10, Mki67, Sf3b2, Banf1,
Top1, St3gal6, Acp5, Cnot10, Mmp9, Cops9, Atp6ap2, Bst1, Ccdc47, Cox18, Strn4, Cxcl12, Il2rg, Ptpn6, Ets1, Cbfb, Myadm, Nop53, Anxa1, Selenof, Cggbp1, Tyrobp, Ube2b, Fbxo11, Furin,
Arap1, Blk, Brox, Ahcy, LOC685548, Syk, Ip6k1, Lig4, Ralgps2, Ldha, Rbm10, Pkib, Tmem131l, Btg2, Serf2, Akt1, Sub1, Cd53, Kmt5c, Zcchc7, Mrps23, Dohh, Calm2, Mrfap1, Skap2,
Nid2, Gripap1, Ap2m1, Itpa, Fth1, Babam2, B3GNT1, Stap1, Cox5a, Bloc1s2, Tk1, Tubb4b, Syvn1, Raly, Emc10, Lcn2, Dnmt1, Ap1s2, Atp5mc2, Zfp36l2, Tmcc2, Tbca, Dpp4, Strip1, Hmgn3,
Cnppd1, Lsm14a, Stat2, Atad1, Nkg7, Hck, Copb2, Dnpep, Psmb3, Mtarc2, Kifc1, Prph, Ebf1, Fcmr, Dock8, Pcolce, Tln1, Urod, Fem1b, S100a4, Dstn, Cdip1, Hnrnpm, Sparc, Fmnl3,
Gle1, Macroh2a1, Sike1, Stk38, Fcnb, Pdia3, Glcci1, Sdcbp, Grk2, Pnrc1, Tmem50a, Sit1, Rbbp7, Cdc42, Tor1aip1, Cnp, Ndel1, Pgls, Mgst1, Smim14, Swi5, Pgam1, Arhgap45, Shmt2, Adgre5,
Actl6a, Rtl8a, Ctsz, Npy, Atp5mc3, Cdkn2c, Tnc, Msl2, Rere, Hnrnpa1, Dalrd3, Cfl1, Tardbp, Rpl10, Pan3, Serbp1, Csrp1, Traf3ip3, Copa, Tprg1l, Tbce, Nnt, Fbxw5, Wtap, Baz1a,
Phf2, Ints14, Kel, Map4k2, Igfbp5, Stradb, Cul3, Clk4, Fgf9, Pi4ka, Uso1, Myh9, Rbm39, Ddx54, Stt3b, Git2, Npm1, Alox15, Zfhx4, Dek, Ola1, Abi1, Dennd5a, Cmtm7, Marchf6,
Rnasel, Akr1a1, Ctsh, Ywhah, Serp1, Tcp1, Anp32e, Uba2, H2ax, Tmed9, Cstb, Dynll1, Chd3, Sptbn1, Arhgdib, Wipf1, Rps15, Hip1r, Ostf1, Col1a1, Adprs, Stk10, Tram1, Unc93b1, Lsp1,
Abtb1, Ldhal1, Msrb1, Ppp1r18, Cd63, Cxxc5, Col9a2, Mpp1, Gmfg, Ttyh3, Phb2, Rpl23, Cnpy3, Pgk1, Ucp2, Tuba1b, Chchd3, Rack1, Hspa8, Rab24, Dennd4b, Tagln2, Rbm8a, Uhrf2, Snrpel1,
Fmnl1, Vwf, Prkd2, Cd74, Marcks, Bcar3, Rraga, Akap17a, Eif2s1, Lmo4, Ptpn11, Sfpq, Alas2, Dnase1l3, Pgap6, Use1, Akap12, Rasa3, Cnot8, Arhgef18, Trappc13, Ypel3, Stmn1, Il16, Prr14,
Polr2g, Cdc25b, Plac8, Tspan3, Cdipt, Rps19, Eif5, Flna, Rhog, Cd37, Zfp36l1, Cops4, Selenow, Rb1, Tfrc, Arl5c, Spcs3, Eps8, Rmi1, Mob1a

Gene list: Lomustine-8.75 mg/kg in Corn Oil-Rat-Bone marrow-3d
